Gene set: COG1
Species: Homo sapiens
Database: Harmonizome dataset CM4AI KOLF21J CRISPRi Gene Perturbation Atlas
Description: component of oligomeric golgi complex 1. The protein encoded by this gene is one of eight proteins (Cog1-8) which form a Golgi-localized complex (COG) required for normal Golgi morphology and function. It is thought that this protein is required for steps in the normal medial and trans Golgi-associated processing of glycoconjugates and plays a role in the organization of the Golgi-localized complex. [provided by RefSeq, Jul 2008] (NCBI Entrez Gene Database, 9382)
Set type: gene perturbation
Association: gene-gene perturbation associations by differential expression of gene A following perturbation of gene B
Measurement: gene expression by RNA-seq

Increased expression (288):
HES3, THRSP, RAPSN, CA4, SFTPB, TPSD1, GUCY2F, B3GALT2, FSCN3, GLRA3, PSCA, RLN3, RFPL3, TGFB3, C19orf38, NCF4, UPB1, DRICH1, PACS2, SH2D6, SHC2, PAX3, SLC15A5, ARHGAP30, C6orf58,
TUBB8, CRIP1, RFX6, BRICD5, OR6B1, VPREB3, CLEC2B, KIF12, TSC1, TCN1, MMP12, PPP1R3G, GREM2, THEM6, MFNG, CYGB, RASGRF1, SPDEF, FAM216B, ATOH7, CAPS, LGALS1, THSD1, SPX, KCNU1,
CNDP1, FGF4, BTBD17, PRSS27, GRAP2, MUC1, SPATA31H1, MYEOV, HSPA6, OR7D2, TBC1D8, ASIC3, WNT9B, FGFBP1, CACNG2, PRR19, GLP2R, REC114, SLC2A2, FOXN4, KRT86, LY6S-AS1, ANKRD42-DT, CIMAP1D, LY6L,
CPHXL, TMEM225B, RTL9, TBXT, HBG1, PTH1R, RHCG, NR1I3, LDHAL6A, CKM, UPK3A, INHBC, PDE6A, SPOCK2, FGF20, CARD18, IYD, LMAN1, SDR9C7, BTK, FABP1, C19orf73, GJA4, PLVAP, OLAH,
SCN10A, CYP2F1, ITK, TUBA3D, MAP1LC3C, FOXD2, DNAI2, DDX43, ERAS, KLHL34, ADRB2, TREH, LYZ, NIM1K, CCR9, TMEM132E, TMEM132D, GFI1B, FNDC8, A3GALT2, NACA2, NT5C1B, PENK, FOXP2, SLC6A20,
NCR3, BCL2L15, CLEC7A, MOK, PRSS38, FCRLB, OR56A3, HKDC1, MAB21L1, WFDC8, KLF4, MUC16, F11, BCO1, TIGD3, PLA1A, ANKRD66, CHRNA1, HLA-DQA1, CXCR4, SLC17A8, EFCAB9, FGR, NLRC5, CDH22,
UPK2, ABCA13, ITLN2, ANKRD31, EVI2A, TBC1D26, ADRA2A, TMIGD2, BATF2, AOC3, PPEF2, GSDMA, FGF10, SLC36A2, PATE2, PLCH2, BTG4, CBFA2T3, MT1A, CNGB1, TM4SF19, HLA-G, ERVV-2, OR14J1, TYR,
KLHL10, IGIP, NOTCH4, DEFB135, KCNA2, CHRFAM7A, ZNF471, CCNA1, LMX1B, GABRR1, ZMYND15, CCDC177, SLC22A4, SLC13A5, SCART1, SCD5, SOX5, LRRC51, COXFA4, SON, FDFT1, PPARD, CLIC5, PHLDA1, UBQLN2,
GPR107, SLC25A4, IL1RAPL1, GARIN1B, CDO1, NFATC2IP, CACHD1, COG3, NRIP3, RPLP1, RBM10, MORF4L2, SEC61G, SLC33A1, TUBA1A, SPTBN2, NACC2, USP33, RXRA, C6orf62, SECISBP2, NAA16, SBNO2, TBC1D15, STIMATE,
OST4, KATNAL2, IKZF2, CDK5RAP1, SREBF2, C1orf115, MTERF2, DSTN, PLTP, ZC3HC1, KICS2, CENPM, RNF135, BEAN1, RLIM, MAP7, SQLE, ARL6IP1, GZF1, LCA5, PTP4A3, EIF5A2, LMO4, NDUFB8, GOLGA3,
DTNA, DST, NARF, BRD9, DYNLRB1, TOP2B, ADAMTS6, SEC31A, CPQ, TSPAN13, SLC35D2, TC2N, ZBTB46, TMEM132B, FAM114A1, ERCC2, FOXO1, SNCAIP, PRDX5, CNTNAP3, ADCY5, CDC42EP4, WDFY2, KCNMB3, OR2A14,
DNAJA2, OR2H2, N4BP2L1, ME3, PEX11G, APOM, STK31, PLA2G4A, OSMR, TEX11, MAGOHB, LRRC75A, CARMIL3

Decreased expression (156):
TMEM130, TTC13, ZBTB47, SLC29A3, ERAP1, ATP6V0E2, STARD3NL, SPOCK1, ARMC5, HSPE1, AP1B1, TMEM170A, SPIB, ACTB, PPP1R9B, KCNC1, MCM10, SMOC1, OR2A42, CAMK1G, ABHD1, YY2, MCOLN3, UPP2, TPM1,
BMP8B, OR2AG1, TMEM191C, RASA4B, C5AR1, PRAM1, PCDHB14, PPHLN1, CDK20, CCN3, ANKS4B, ERFE, SPATA9, ZSCAN31, MXRA5, CPVL, LOC112694756, PIRT, C11orf42, CBX4, THPO, CIDEB, C1orf167, GSTT2B, SLCO2A1,
CCDC78, ZNF350, RASSF5, TAS2R20, PCTP, UROS, MARCKSL1, UBA1, MRE11, OGFOD2, FAM124B, PHF1, SEZ6, ATP6AP2, ZNF324, NACA, HAX1, KRABD4, ZNF619, ZNF701, UQCR10, ZNF430, RASA1, PLCB4, SMIM15,
FOCAD, UBTD1, NEDD9, TMEM213, SFN, CBL, RTRAF, DHRS4L2, FMO5, VWA5B1, IL7, KIZ, THRB, AP1M1, AIG1, CUX1, SLC25A1, ATP6V1F, COL13A1, ANKEF1, CCDC80, PAPLN, MTRF1L, PRKCE, RPS9,
CAPN15, PLCXD2, TMEM150A, ETV1, CLASP1, BLVRB, IKZF1, DIABLO, NTNG2, UCMA, ZFAND2B, PRR14L, HCFC2, RARG, TRIM32, AASDHPPT, ZMYM4, STARD8, DAPK2, LAYN, LDLRAD3, STRN3, THUMPD1, RPL4, CFAP97,
GNPDA2, ATF5, ADCK1, NQO2, RPE, PLEKHA8, ARNT2, SEPTIN6, SERAC1, ACTR5, MRPL2, WIPF3, TTC21B, TRAK2, SNORC, ADNP, AKAP1, APBB2, GTF3C2, PDCD6, NUP93, SLC10A7, RPP38, ZFAND4, PELP1,
RPUSD1, ERVH48-1, PNMT, SYVN1, DOC2A, C11orf71
